CPC006 A549 6H-piplartine-10.0
Homo sapiens, Enrichr library LINCS L1000 Chem Pert

Set type: genes differentially expressed after treatment with a drug or compound
Resource: https://clue.io/

Up-regulated or higher (62):
- ABRAXAS2 (abraxas 2, BRISC complex subunit)
- IRS4 (insulin receptor substrate 4)
- LILRB3 (leukocyte immunoglobulin like receptor B3)
- UBE2C (ubiquitin conjugating enzyme E2 C)
- CDH3 (cadherin 3)
- GNAQ (G protein subunit alpha q)
- NREP (neuronal regeneration related protein)
- PRX (periaxin)
- CTBP2 (C-terminal binding protein 2)
- BSPRY (B-box and SPRY domain containing)
- PHGDH (phosphoglycerate dehydrogenase)
- ZNF586 (zinc finger protein 586)
- TNPO2 (transportin 2)
- CYP11B1 (cytochrome P450 family 11 subfamily B member 1)
- GNAT1 (G protein subunit alpha transducin 1)
- POU5F1P4 (POU class 5 homeobox 1 pseudogene 4)
- HSPH1 (heat shock protein family H (Hsp110) member 1)
- IGHM (immunoglobulin heavy constant mu)
- RITA1 (RBPJ interacting and tubulin associated 1)
- FOXC2 (forkhead box C2)
- C5 (complement C5)
- ATP1B1 (ATPase Na+/K+ transporting subunit beta 1)
- ANKRA2 (ankyrin repeat family A member 2)
- VIPAS39 (VPS33B interacting protein, apical-basolateral polarity regulator, spe-39 homolog)
- CYP2U1 (cytochrome P450 family 2 subfamily U member 1)
- HLTF (helicase like transcription factor)
- HDAC6 (histone deacetylase 6)
- WASHC3 (WASH complex subunit 3)
- GATA3 (GATA binding protein 3)
- ARHGEF6 (Rac/Cdc42 guanine nucleotide exchange factor 6)
- DICER1 (dicer 1, ribonuclease III)
- HSP90B1 (heat shock protein 90 beta family member 1)
- CA4 (carbonic anhydrase 4)
- CBX3 (chromobox 3)
- CDC45 (cell division cycle 45)
- MTHFD2 (methylenetetrahydrofolate dehydrogenase (NADP+ dependent) 2, methenyltetrahydrofolate cyclohydrolase)
- PTK2B (protein tyrosine kinase 2 beta)
- EML3 (EMAP like 3)
- CCDC25 (coiled-coil domain containing 25)
- AHCYL1 (adenosylhomocysteinase like 1)
- ANGEL2 (angel homolog 2)
- AP2S1 (adaptor related protein complex 2 subunit sigma 1)
- HEBP1 (heme binding protein 1)
- LAP3 (leucine aminopeptidase 3)
- BDH2 (3-hydroxybutyrate dehydrogenase 2)
- ATF7IP2 (activating transcription factor 7 interacting protein 2)
- UBQLN2 (ubiquilin 2)
- ANKRD36BP2 (ankyrin repeat domain 36B pseudogene 2)
- APOE (apolipoprotein E)
- CCL25 (C-C motif chemokine ligand 25)
- MAIP1 (matrix AAA peptidase interacting protein 1)
- EPOR (erythropoietin receptor)
- PRLH (prolactin releasing hormone)
- HLF (HLF transcription factor, PAR bZIP family member)
- P4HTM (prolyl 4-hydroxylase, transmembrane)
- AURKA (aurora kinase A)
- PKLR (pyruvate kinase L/R)
- ICAM3 (intercellular adhesion molecule 3)
- ASPN (asporin)
- HMX1 (H6 family homeobox 1)
- MELK (maternal embryonic leucine zipper kinase)
- FN1 (fibronectin 1)

Down-regulated or lower (46):
ACAA2, AGPAT4, AKT1, AMDHD2, AMIGO2, ANAPC5, ARHGEF17, ATP2B1, BHLHE40, BLOC1S1, BMAL1, CARD10, CD7, CDKN2D, CERS2, CHN2, CLINT1, EHD1, FXYD6, GFRA3, GOLPH3, GTF2E2, H2BC8, HESX1, IDH1,
IFT122, IPO7, JADE2, KAZALD1, KDELR2, KIAA0509, KRT31, LPGAT1, MCFD2, NR3C1, PGM1, PHKB, PLA2G15, PPP2R5D, PPWD1, PTPRF, SPAG7, TALDO1, TANC2, UFM1, XBP1
